# LJP008 HEPG2 24H-KU-55933-10

Organism: Homo sapiens
Source: Enrichr library LINCS L1000 Chem Pert
Set type: genes differentially expressed after treatment with a drug or compound
Resource: https://clue.io/

Up-regulated or higher (57):
ABCA8, ACAT2, AK4, AKR1C1, AKR1C2, ALDOC, ATP6V0E1, BDH2, C14orf132, CCNG2, CHI3L1, DHCR7, DHRS2, DKK1, DNAJC12, E2F2, FABP5, FADS1, FBLN1, FDFT1, G0S2, GATA3, GBE1, HK2, HMGCR,
HMGCS1, IDI1, LDHB, LSS, LTF, MAP2K5, MKNK2, MME, MPDZ, MSMO1, MT1E, MT1F, MT1M, MXI1, NEFH, OAT, PLTP, PPM1H, PSAT1, RARRES1, RPL37A, SCD, SLC25A36, SOAT1, SQLE,
SQSTM1, SRPX, STC2, TCTN1, TFPI, TFPI2, TUBB2B

Down-regulated or lower (31):
CDC42EP3 WT1 CD58 BCL11A SLPI NMU PXMP2 CXCL10 SOCS1 AQP3 MAGEA3 TPR PCK1 PEA15 MNDA MAGEA6 COL11A1 FGL2 KRT6A APOBEC3A TYMS POSTN GIMAP4 NUSAP1 FCER1A
ASAP2 MAP7 ASPN EXOSC4 GUCY1A1 SPARCL1
